UNKL
Homo sapiens, CM4AI KOLF21J CRISPRi Gene Perturbation Atlas, Harmonizome

Up-regulated genes (223):
A3GALT2 ACKR2 ACVRL1 ADAD1 ADGRA1 ADGRG3 ADK ADRB3 AGR2 ALPK2 AMN AMTN ANO10 ANXA1 ANXA13 APLN ARID3B ARL14EPL ASMT BCL7B C1orf216 C21orf58 C2CD2 C2CD4B C2orf78
C9orf152 CA14 CATIP CBL CBLN3 CCL3L3 CCNO CD19 CEP68 CFAP47 CHRNA1 CIMIP2B CLDN22 CLEC12A CNOT2 COL19A1 COL28A1 CRLF3 CTXN2 CYP3A4 DDX53 DEFB119 DEFB136 DENND5A DIXDC1
DMRTC1 DNAAF1 DNAJC11 DNMBP DNTT DRC1 DZIP1 ECE2 EHF ELANE ELOA2 ENTPD4 ERBB3 ERFL EXD3 EXOC3L4 F2RL3 FAM161B FAM81B FBXL8 FITM1 FLOT1 GAL3ST1 GALNT2 GATA6
GDNF GFY GJB5 GLT6D1 GP5 GRAP2 GRIA2 GRXCR1 GTPBP6 HHEX HMGCLL1 HMGCR HSPBP1 HTR1B IL5RA ITK KCNA1 KCNE4 KCNJ8 KCNT1 KDM6B KISS1 KPNA4 KRT23 KTN1
LAMB3 LCNL1 LIPJ LRRC10B LRRC32 LURAP1L LYL1 MAP4K3 MB MGAM2 MORC1 MPL MROH2B MSLN MSX1 NAT10 NINL NPM2 NRAP NUDT7 ODAPH OIT3 OR14A16 OR1A1 OR2AE1
OR9H1 PALM PAX6 PDE1B PDE6C PECAM1 PHOX2A PIERCE1 PIK3R6 PMCH PMP2 PODN POMGNT1 POSTN POTEI POU3F2 PRB3 PRPF39 PRSS12 PTCHD3 PTDSS1 PTDSS2 PTGER4 PTPRH RAG2
RANBP3L RBL2 RFPL2 RTF2 S100A3 SBSPON SCEL SCGB3A1 SCIN SCYL2 SERPINA10 SERPINB12 SHCBP1L SHFL SKOR2 SLC10A6 SLC16A8 SLC25A47 SLC35F4 SLC35G5 SLC38A3 SLC4A1 SLC51B SLC61A1 SLC6A1
SLC6A2 SMG8 SMLR1 SNX18 SOX4 SPATA31A6 SPATA4 SPDYC SSTR5 STX11 TAFA3 TBC1D25 TCP11X2 TEN1 TENT5D TEX13C TF TGM6 TIGIT TM4SF19 TMC3 TMEM158 TMOD4 TNFSF10 TPBGL
TPH1 TRHR TRIM29 TSPAN1 TWIST1 TXLNB UCN USP26 VAV1 VN1R2 WNT8B WWP2 YIPF7 YTHDC2 ZAR1 ZNF449 ZNF467 ZNF503 ZNF556 ZNF575 ZNF648 ZNF761 ZPBP
